Organism: Homo sapiens
Source: Harmonizome dataset LINCS L1000 CMAP CRISPR Knockout Consensus Signatures
Set type: gene perturbation
Association: gene-gene associations by differential expression of gene A following perturbation of gene B
Measurement: gene expression by L1000 assay

Increased expression (250):
AQP3, XIC, CCN2, S100P, NEBL, SLPI, KLK10, CLIC5, PAK1, GPRC5A, SIK1, ADI1, MSLN, KLK11, RGCC, PCNA, SCGB2A1, CASP10, SCEL, ANXA3, MNAT1, MAL, CEACAM6, MSMB, SCNN1A,
KLK6, TCIM, AOC1, EPCAM, CSTA, LAMP3, CRIP1, ALOX5AP, EMX2, AKR1C3, PALLD, NQO1, DSP, CSGALNACT1, PRSS21, TNNT1, KRT6A, SLC39A4, TSPAN1, PODXL, CLIC3, TACSTD2, KRT15, DEFB1, KYNU,
FXYD3, FZD5, H2AC6, SLC1A1, PIP5K1B, MMP10, CEACAM1, WNT5A, H1-2, PERP, S100A14, CXCL1, KRT13, NEFH, NSDHL, LTF, MUC16, CETN2, ZNF185, CAV2, SERPINB2, ARHGEF3, ALDH3A2, IL15, ALDH5A1,
MALL, ZDHHC11, PTBP3, WASHC4, ESRP1, BANK1, S100A7, CLDN10, TFF1, SLC44A4, NFATC3, ELF3, PCK1, CDS1, SLC27A2, OSR2, UPK1B, CEACAM5, FOLR1, PI3, SNAPC1, BBOX1, GUCY2C, TRIM16, SLC22A4,
CAMK2N1, ALDH3B1, ACE2, IRS2, SLC47A1, CFI, ID3, SLC15A2, KLK7, RHCG, FOSL2, SYT1, DACH1, PAPSS2, SERPINB8, IVNS1ABP, AHNAK2, INAVA, POU4F1, PRTN3, CXCL3, TPD52L1, UCP2, SPON1, TPM4,
IGLL1, CEMIP, NEDD9, SLC2A5, RAB25, CHST15, ANTXR1, SNHG32, ZBED2, CDC42EP3, CTSV, COG7, RBM47, ESR1, COL4A3, AOPEP, SCGB1D2, AFF1, SORD, GPD1L, BLNK, HOXB7, RCAN1, ZNF204P, TFDP2,
FAM107A, IL10RB, AAMDC, CFAP20, ACP3, SH3BGR, NME4, BAMBI, NT5E, PRAME, MYB, ZSCAN31, TJP2, MSMO1, ITM2C, FERMT2, PPP3CA, DHRS9, S100A9, KRT5, NINL, KLK8, SVIL, COBLL1, TMEM100,
VLDLR, NAT1, SEMA4D, PCYOX1, MME, TPM2, RANBP9, SOSTDC1, SPINT2, SYBU, CYB5B, TMPRSS2, CYP4F3, CAV1, ASCC1, CASP7, KLK5, ID4, H2BC5, ECM1, TMPRSS4, TGFA, SMC1A, WFDC2, MGAM,
MFSD6, FERMT1, GASK1B, SLC39A8, SERPINA5, C14orf132, HSPB1, SPRR3, IRF6, KLF4, KCNJ15, USP18, CES1, MAP7, FLNA, KLF5, HSD11B2, SEMA3B, GRAMD1C, CLCA2, RPRD1A, TPPP3, TMEM230, S100A12, ABHD4,
FOXC1, LIMK2, DNAJC6, RB1, NREP, ROBO1, EPS8L2, CEP70, ACSF2, PITX1, TDRD7, TBC1D31, DMXL1, STK26, CXADR, MARCHF7, NELL2, CD55, PPP1R13B, ATP6V1B1, ARG2, KHDRBS3, MBOAT2, TYMS, PLS1

Decreased expression (250):
IKBKE, SPINK1, RPS4Y1, SPON2, DNAJA3, PTGS2, LSM5, DHDDS, SPINK2, CXCL14, STK10, CHI3L1, NFKBIE, NOTCH2NLA, POSTN, TMEM158, MMP9, CADM1, FABP4, PFDN4, KDM5D, HSD17B2, CILP, PLIN2, BEX3,
MBL2, FKBP11, TMT1A, PLXNC1, RNASE1, SERPINF1, ACSL5, ASPN, EIF1AY, PPP1R1A, THBS4, GAL, CD36, CRABP1, ZBTB20, PCDH17, SRPRA, CITED1, E2F2, CCL19, ZW10, SLC75A1, MMP7, GLA, TIMM22,
NUPR1, FST, IFI6, CXCL9, SOX11, C1R, SPRY2, CELF1, PJA1, GOLGA8A, SERPING1, SCAF4, MXRA8, WWC3, C4BPA, RHOBTB3, DNMT3B, ITM2A, A2M, NRN1, SVEP1, TNIK, PDE10A, CD48, HYOU1,
KCNJ2, NES, ELN, ELOB, LCP1, PDGFRL, ARHGEF40, STT3A, SNAI2, ATP5ME, SLC20A1, PLA1A, NPRL2, SPRY4, PPM1B, ZNF160, LYZ, ITGA7, GPC3, CLEC2B, TYMP, TBC1D9B, PTS, CD163, PROM1,
DBF4, CELA3A, GZMK, LRP8, G0S2, ROPN1B, XYLT1, CD300A, TUBB2B, TMEM204, EI24, NDE1, CTRB2, SUV39H1, PLAAT3, NAV2, VAMP1, ENPP1, SH3BGRL, CCND2, SV2C, ADGRG2, SFRP4, ACAT2, RUNX3,
IL10RA, KANK1, THYN1, F12, TSPO, FSTL1, SLC38A1, SLC43A3, SYT11, TGFBI, CLPX, ZNF593, NIBAN1, MAPK13, CAMKK2, RPS17, IL17B, ABHD17A, KLRG1, MYO1F, GAS7, FGFR1, ATP5MG, PLS3, EMP3,
HAUS3, ZNF91, MYH11, IGHMBP2, PLSCR3, DYRK2, SOD3, ACKR1, FAM30A, ZCCHC24, ABCA2, PDGFD, ITIH1, CXCL12, KCND3, FAM193B, ARL6IP1, FABP5, RAP2A, MSL2, PHC2, TYROBP, PRKCB, MFAP2, PMM2,
BTF3P11, COL2A1, IFFO1, REG3A, HAUS2, IGFBP4, GZMA, CTRC, PPIB, SFRP1, MIA, CDC20, PDPK1, TNC, LOX, DUSP3, EBLN2, RTL8C, SRPX, MT3, CD320, MAEA, GNA11, TACC3, TTR,
EML3, VTCN1, ACOT9, REG1B, IL11RA, C1orf216, PXDN, FCMR, CD84, ZFHX4, RAB20, NOSIP, PLBD1, COL9A2, MT1E, OLFM1, EFS, GTSE1, MICAL2, SDC3, DIP2A, MYOC, PLEK, MFAP4, PTN,
REG1A, FBXW12, SLC29A1, PLA2G2A, TMEM87A, ADO, WBP11, RGS5, GALR3, GUCY1A1, ACTG2, ANXA10, GUSB, NOTCH2, TRPV2, MAPK6, TLCD3A, RNF128, CEP170, DUSP7, TNMD, ZBTB17, HS3ST2, SLC25A13, SLC37A4

Set: PDE6H
phosphodiesterase 6H, cGMP-specific, cone, gamma. This gene encodes the inhibitory (or gamma) subunit of the cone-specific cGMP phosphodiesterase, which is a tetramer composed of two catalytic chains (alpha and beta), and two inhibitory chains (gamma). It is specifically expressed in the retina, and is involved in the transmission and amplification of the visual signal. Mutations in this gene are associated with retinal cone dystrophy type 3A (RCD3A). [provided by RefSeq, Mar 2010] (NCBI Entrez Gene Database, 5149)
Link: https://ncbi.nlm.nih.gov/gene/5149
